CPC013 ASC 24H-BRD-K63068307-10.0
Homo sapiens, Enrichr library LINCS L1000 Chem Pert

Set type: genes differentially expressed after treatment with a drug or compound
Resource: https://clue.io/

Up-regulated or higher (50):
PPFIBP2 TCF12 IL22RA1 HSPG2 PPY2P GSAP MISP PPIA AHNAK PPP2R5B ATXN2L PAH ITGBL1 INHBE INE1 BTN3A2 CASP6 ITIH4 MSX1 ARL2BP CA3 ADAMTS7 H2BC8 ESR1 GNL3L
SYNRG HAVCR1 HMOX1 CTTN SYTL2 HOXA11 IL6ST KDM5B AKAP13 IL16 KCNA3 PDE4DIP ADRA1A C6orf15 INPP5D PHKA1 GJD2 ANK1 GLO1 LHX1 DTNA HSPA1L ERG28 KAT8 PPP1CA

Down-regulated or lower (70):
- ADCY2 (adenylate cyclase 2)
- ADGRB1 (adhesion G protein-coupled receptor B1)
- ADH1B (alcohol dehydrogenase 1B (class I), beta polypeptide)
- ADH5 (alcohol dehydrogenase 5 (class III), chi polypeptide)
- AKR1C1 (aldo-keto reductase family 1 member C1)
- ANKRD36BP2 (ankyrin repeat domain 36B pseudogene 2)
- APC2 (APC regulator of Wnt signaling pathway 2)
- APMAP (adipocyte plasma membrane associated protein)
- APOC4 (apolipoprotein C4)
- ARTN (artemin)
- ASGR2 (asialoglycoprotein receptor 2)
- ASRGL1 (asparaginase and isoaspartyl peptidase 1)
- ATF4 (activating transcription factor 4)
- B3GAT3 (beta-1,3-glucuronyltransferase 3)
- BAD (BCL2 associated agonist of cell death)
- BRCA2 (BRCA2 DNA repair associated)
- BTC (betacellulin)
- CACFD1 (calcium channel flower domain containing 1)
- CCL5 (C-C motif chemokine ligand 5)
- CD55 (CD55 molecule (Cromer blood group))
- CEP85 (centrosomal protein 85)
- CES3 (carboxylesterase 3)
- CHMP6 (charged multivesicular body protein 6)
- CNOT4 (CCR4-NOT transcription complex subunit 4)
- COASY (Coenzyme A synthase)
- COG7 (component of oligomeric golgi complex 7)
- CPNE6 (copine 6)
- CROCC (ciliary rootlet coiled-coil, rootletin)
- DCK (deoxycytidine kinase)
- DHRS7 (dehydrogenase/reductase 7)
- DKFZP547G183
- DUSP3 (dual specificity phosphatase 3)
- EHMT1 (euchromatic histone lysine methyltransferase 1)
- EPS8L2 (EPS8 signaling adaptor L2)
- ERAL1 (Era like 12S mitochondrial rRNA chaperone 1)
- ERG (ETS transcription factor ERG)
- ERVMER34-1 (endogenous retrovirus group MER34 member 1, envelope)
- ESRRA (estrogen related receptor alpha)
- FLJ42627 (uncharacterized LOC645644)
- FOLH1 (folate hydrolase 1)
- GADD45B (growth arrest and DNA damage inducible beta)
- GATA3 (GATA binding protein 3)
- GHR (growth hormone receptor)
- GRID2 (glutamate ionotropic receptor delta type subunit 2)
- GRN (granulin precursor)
- IFNA2 (interferon alpha 2)
- LAMC3 (laminin subunit gamma 3)
- MAIP1 (matrix AAA peptidase interacting protein 1)
- MAPK9 (mitogen-activated protein kinase 9)
- MYL9 (myosin light chain 9)
- NOP14-AS1 (NOP14 antisense RNA 1)
- RBM15B (RNA binding motif protein 15B)
- RETREG2 (reticulophagy regulator family member 2)
- RRP8 (ribosomal RNA processing 8)
- SBSPON (somatomedin B and thrombospondin type 1 domain containing)
- SLC35F2 (solute carrier family 35 member F2)
- SNCA (synuclein alpha)
- TIMM17B (translocase of inner mitochondrial membrane 17B)
- YJU2 (YJU2 splicing factor homolog)
- ZNF783 (zinc finger protein 783)
- ZNF787 (zinc finger protein 787)
- ZNF79 (zinc finger protein 79)
- ZNF862 (zinc finger protein 862)
- ZNHIT2 (zinc finger HIT-type containing 2)
- ZNHIT3 (zinc finger HIT-type containing 3)
- ZNHIT6 (zinc finger HIT-type containing 6)
- ZSCAN12 (zinc finger and SCAN domain containing 12)
- ZSCAN16 (zinc finger and SCAN domain containing 16)
- ZYX (zyxin)
- ZZEF1 (zinc finger ZZ-type and EF-hand domain containing 1)
